Organism: Homo sapiens
Source: Harmonizome dataset Carcinogenome Chemical Perturbation Carcinogenicity Signatures
Set type: small molecule perturbation
Association: gene-small molecule perturbation associations by differential expression of gene following small molecule perturbation
Measurement: gene expression by L1000 assay

Increased expression (370):
SNAP25 STAP2 SPAG4 PRKCH WIF1 DCUN1D4 SYT1 NSG2 TCFL5 SCG3 CASP10 SNAP91 SYN1 CARTPT STMN2 CHN1 STAT4 NFU1 PCSK1 GSTZ1 RBFOX1 SCGN SLC12A5 PCSK2 ICMT
ATP1A3 ZNF451 TXK CCNG1 VSNL1 NMNAT2 FZD7 PHKA1 CSNK1A1 DTYMK MERTK TESPA1 TAC1 ABCG2 CCNA1 KCNK3 LPIN1 FAIM SLC34A2 DIRAS2 COL21A1 SNAPC1 HIKESHI SCN1A KCNN3
DCLK1 HBB TENT5C FBXW7 STARD5 LCN2 NCALD RNF144A MELK HOXD10 TMEM50A TAF9B CH25H PDYN ADGRL3 FRK SLC17A7 DCTN4 ADGRB3 CSN1S1 WARS2 RGS7 SV2B SV2C COQ6
BSCL2 NSF QPRT CHRNB1 NEFL CYP1A1 IQSEC3 ITM2C MUC16 SRD5A3 CTSW ENO2 TDP1 ELL2 UBA7 CD96 CPZ REV3L FRRS1L PREB BLMH TCIM NEFM PLAC8 RNF113A
TAGLN3 KIF4A PRDX4 OLFM1 RUNDC3A UBB VGLL1 LINC02762 HEXB SLC22A3 SEMA4D CALCRL NDNF LOC128966597 BARD1 ZNF140 SMYD3 ZDHHC7 GPHN SYNJ1 CD7 YY1AP1 RIBC2 DCX IL22RA1
FAM124B CRYM CPM ASXL2 GRIA2 FHL5 CCL16 GABRA1 SCN1B SH2D1A SCG2 ANO1 MCTS1 GNG4 HLA-E ELAVL4 DNAAF5 PPP1R7 TSPAN14 ICAM2 GRIA1 ACE GJA4 TRAPPC2L OSR2
APOD NKX2-2 PEX13 FGF14 PRDM1 AMPD1 RAB15 NECAB3 GABRB3 TCEAL1 EEF1B2 AGO2 CALCB TXNIP CKMT1A DAPK1 BBLN GUCY1B1 GIMAP6 IFITM1 CYBA TAF1B OASL C1GALT1C1 SLC35E2B
LAPTM4B HOXD11 SLC15A2 MANEA TNIP3 UBAP2 TBPL1 UTF1 SERINC5 PNOC GUF1 PLPPR1 PDLIM1 ST8SIA4 AQP1 CTSO RBP1 SNX16 TRIP12 CLDN1 PTGDS BTN1A1 RWDD2B CAMK2G HHAT
DPM3 ADAR UGP2 SUCLA2 TERF2 SLCO5A1 RPL10A SCTR MUC4 ARHGEF9 FOXJ3 SRBD1 CHEK1 ZC3HAV1 PPP1CB CHGB ANKEF1 VWF CORO7-PAM16 UNC13B LRRC23 TSGA10 FMNL1 IRF2 OLFML3
APLP1 RPL10L CLCC1 CCRL2 CD47 PIERCE1 LGR5 LCT TFPI LINS1 IRF1 SPINT4 PPP4R4 KCNJ10 MYH10 SDHB PCBP1 LRRC20 SUB1 TPH1 ELP4 GAD1 GABRG2 PALMD MSANTD3-TMEFF1
EIF5A2 RSAD2 STAC PRR5L POLR2D ENC1 STN1 ARHGEF3 KCTD14 SLPI GUCY1A1 TTC19 SLC25A5 HSPB8 RBMS1 SCHIP1 SPA17 LYPD1 CACNB2 ACTA2 ATP9A ATXN7L1 MXRA7 TPPP H2AZ2
ANXA4 KAT6B CBY1 SMPDL3B MYT1L TMEM38B STATH ACE2 VEGFD SRR DNMT3B SOX17 XPO4 PLP1 CD38 BAZ2B OAS2 SGCB UGT2B10 TAPBPL NDC80 RNF38 HAX1 MMP7 ATF4
ATP8B4 NEK7 BSN KCNE1 CENPU PHTF1 CTNNBL1 RNPEPL1 TTC9 TEX30 SOCS1 CRIPT SEPTIN10 ADD1 DHRS9 STK10 LIM2 SMAGP HS3ST2 FAT4 GNB5 AGA B4GAT1 NFASC GALNT12
KLRC3 GYG1 SPATA6L ARID5B RPGRIP1L GDAP1 ATXN3 ATRNL1 PDCL LAMTOR2 IL10RB IFNG NTRK3 OVGP1 KCNH4 ADA2 MDM2 DND1 HCRT C1QB NDUFS8 EIF2AK2 GABRA2 SRSF7 GABBR2
JOSD1 PLAAT1 ACTL6B SCGB1A1 MBNL2 EXOC5 CLDN10 NME4 ITCH ANKRD17 ALPG PCMTD2 UTP14A SP3 ASRGL1 PIGF GAS2 CRISPLD2 MLLT3 LGI1

Decreased expression (319):
SGK1, TRAPPC3, COTL1, CANT1, SNCA, ACAA1, TRIB3, AGO1, CD81, CLASRP, SLC4A1, GTF2H4, ATP11B, DNAJC7, RABL6, PSMB2, GNL2, ALAS2, MMP9, PRPF19, MRPS15, HDHD5, YRDC, MEAF6, ARHGEF40,
SF3A3, GNAZ, SERPINE2, DIO3, KCTD7, MAP7D1, VPS37C, TMEM132A, CLUH, SLC39A7, COL8A2, BCAS4, CDK14, PDIA3, IGF2R, SDF2L1, FGL1, CYP4F3, PLOD2, CXCR5, NDST2, FBN2, POMGNT1, TCL1A, RBM15B,
PHC2, TYR, MS4A1, SLC6A15, LRFN4, YBX3, CHMP7, ZMYM4, BCL6, ADAM15, LPXN, KIFC1, HBG1, LOC102724594, AK2, PTPRK, LAMB3, BLNK, AGO4, RWDD3, DHX38, SPIB, MAVS, NCF1, IRF8,
EFEMP1, BTG1, HERC2, PRR16, FARSA, EPB42, BANK1, SLC16A1, PSEN2, F5, STX7, COL11A2, ZNF768, MTARC2, KCNK10, PFDN6, MUC13, PSMD3, EREG, CD1C, INPP5B, CDCA8, R3HDM4, TMED9, PLEKHF2,
ZNF629, KRT8, SLC22A8, B4GALT7, TEX2, TMEM70, P2RY13, SOX9, RAB35, EVA1B, POM121, ACP2, ZBTB22, HIRA, CLPTM1, EFNA4, FAM50B, TMBIM4, TTC17, TBC1D13, CHPF2, PRDM4, FAM110B, LILRA6, FUS,
SUPT4H1, NSD1, ACADM, ELL3, LMNB1, ALDH2, CRYBB2, GTF2IRD1, CXCR1, PLEK2, TRAK1, INPPL1, HNRNPUL2, SERPINE1, LCK, CCNDBP1, FGB, NCBP3, MGAT4B, KLK12, CMTR1, KDM8, MEX3C, TSG101, SLC12A9,
AGO3, TNS4, AHSP, UGT2B15, EPHB4, DUSP14, PFN2, DDX49, PKIA, ADGRE3, JMJD7, ERBB2, KLHL22, CD79B, MAGEA9B, NRBF2, DCUN1D2, HMGA2, GAR1, OFD1, POLD1, CD69, LMO4, ELOVL4, LILRA3,
LONP2, BPGM, FRAT1, DMAC2, CHCHD7, TTC4, PRAME, LMO1, GLRX5, NADK, IGSF3, PAGR1, PACSIN2, HOXC11, CYP27B1, TRAFD1, MAP3K5, SCAP, PHF21A, LRCH4, ARAP3, PLEK, FKBP10, SGSH, APBB1IP,
HSPA5, BCOR, CDA, FGA, SH2D4A, TFF2, SLC26A6, KIT, ZNF91, LTB, TOMM40, APMAP, TRPS1, MANF, LARP6, PIP5K1A, PRR13, SLC7A7, INPP5J, MNMIP1, DDB1, NUP153, RRP12, PLEKHJ1, ZNF668,
DAPK3, ADGRE2, PPFIBP2, CACFD1, CNTNAP1, HIVEP1, CD83, DLST, FECH, PRELID3A, CTSF, SETD1A, ZNF692, GATM, DHX32, KCNN2, AKIRIN1, TAGLN2, LYST, CSF3R, RGS18, VCAM1, COL9A2, ATP1A4, ZNF444,
KIAA0319L, GYPB, CCNG2, BORCS8, IDH3A, ZNF354A, PRSS21, CLIP2, BICRA, TEDC2, SHTN1, TYRP1, MMP14, TFCP2, SLC43A3, ZNF324, SMUG1, CCN3, ZC2HC1A, MARK1, RANGAP1, ZNF136, FIG4, TRMT2B, SLC35C1,
CEP131, MRM3, ZNF804A, PGAP3, KCNF1, KLF4, MPPE1, TMEM39A, CERS2, UROD, ZDHHC18, KLHL27, RSAD1, SREK1IP1, GCC1, ARHGEF18, SIAH1, SYMPK, ZNF226, ZFYVE9, MYL4, GSK3B, FZD2, TRAF4, FBXO41,
SEPHS2, TNFRSF10B, TAC3, DGCR2, U2AF2, MARK3, CSPG4, HLA-DRB4, TSSC4, SOBP, MSL1, SPRING1, ACADVL, GDF5, PLAGL1, ZNF783, GPR137B, ATG101, YARS2

Gene set: CRCGN015_MCF10A.TP53.M_24H:F21
caffeic-acid 10.94 um perturbation at 24 h in MCF10A.TP53.M (Carcinogenome)
